Gene set: Afatinib_NCI-H2122
Species: Homo sapiens
Database: Harmonizome dataset Tahoe Therapeutics Tahoe 100M Perturbation Atlas
Description: Afatinib perturbation in NCI-H2122 cell line (Tahoe Therapeutics)
Set type: drug perturbation
Association: gene-drug perturbation associations by differential expression of gene following drug perturbation
Measurement: gene expression by RNA-seq

Increased expression (100):
- ZNF292 (zinc finger protein 292)
- HSP90AA1 (heat shock protein 90 alpha family class A member 1)
- YWHAZ (tyrosine 3-monooxygenase/tryptophan 5-monooxygenase activation protein zeta)
- YTHDC1 (YTH N6-methyladenosine RNA binding protein C1)
- RPS12 (ribosomal protein S12)
- ELL2 (elongation factor for RNA polymerase II 2)
- CNOT2 (CCR4-NOT transcription complex subunit 2)
- MTUS1 (microtubule associated scaffold protein 1)
- DDX1 (DEAD-box helicase 1)
- TBL1XR1 (TBL1X/Y related 1)
- DSCAM (DS cell adhesion molecule)
- GDNF (glial cell derived neurotrophic factor)
- NPEPPS (aminopeptidase puromycin sensitive)
- KMT2E (lysine methyltransferase 2E (inactive))
- NPAS3 (neuronal PAS domain protein 3)
- LRBA (LPS responsive beige-like anchor protein)
- RAB7A (RAB7A, member RAS oncogene family)
- EIF1 (eukaryotic translation initiation factor 1)
- DSPP (dentin sialophosphoprotein)
- EPS8 (EGFR pathway substrate 8, signaling adaptor)
- LAMA4 (laminin subunit alpha 4)
- CEP170 (centrosomal protein 170)
- SMOC1 (SPARC related modular calcium binding 1)
- RRAS2 (RAS related 2)
- HIVEP2 (HIVEP zinc finger 2)
- ATG14 (autophagy related 14)
- SAMD4A (sterile alpha motif domain containing 4A)
- RSRC2 (arginine and serine rich coiled-coil 2)
- FER (FER tyrosine kinase)
- WDR43 (WD repeat domain 43)
- ELOF1 (elongation factor 1)
- PTPN14 (protein tyrosine phosphatase non-receptor type 14)
- ALCAM (activated leukocyte cell adhesion molecule)
- PPFIA1 (PPFI scaffold protein A1)
- MAML3 (mastermind like transcriptional coactivator 3)
- CLINT1 (clathrin interactor 1)
- ECT2 (epithelial cell transforming 2)
- HELZ (helicase with zinc finger)
- ZNF654 (zinc finger protein 654)
- RPL6 (ribosomal protein L6)
- YBX3 (Y-box binding protein 3)
- PIK3C2A (phosphatidylinositol-4-phosphate 3-kinase catalytic subunit type 2 alpha)
- NCKAP1 (NCK associated protein 1)
- PNISR (PNN interacting serine and arginine rich protein)
- MKLN1 (muskelin 1)
- CTBP2 (C-terminal binding protein 2)
- PTK2 (protein tyrosine kinase 2)
- PRRC2C (proline rich coiled-coil 2C)
- DICER1 (dicer 1, ribonuclease III)
- ZNF207 (zinc finger protein 207)
- CALM2 (calmodulin 2)
- BCLAF1 (BCL2 associated transcription factor 1)
- RPL34 (ribosomal protein L34)
- NUP153 (nucleoporin 153)
- HNRNPU (heterogeneous nuclear ribonucleoprotein U)
- KLF6 (KLF transcription factor 6)
- AP3S1 (adaptor related protein complex 3 subunit sigma 1)
- RPLP2 (ribosomal protein lateral stalk subunit P2)
- TSC22D2 (TSC22 domain family member 2)
- ZNRF2 (zinc and ring finger 2)
- ANK2 (ankyrin 2)
- WIPF2 (WAS/WASL interacting protein family member 2)
- TJP1 (tight junction protein 1)
- HDAC4 (histone deacetylase 4)
- LIMCH1 (LIM and calponin homology domains 1)
- KDM6A (lysine demethylase 6A)
- PPP4R2 (protein phosphatase 4 regulatory subunit 2)
- RPS29 (ribosomal protein S29)
- BHLHE40 (basic helix-loop-helix family member e40)
- CARD16 (caspase recruitment domain family member 16)
- VGLL3 (vestigial like family member 3)
- SLTM (SAFB like transcription modulator)
- XRN1 (5'-3' exoribonuclease 1)
- RBM6 (RNA binding motif protein 6)
- HSP90AB1 (heat shock protein 90 alpha family class B member 1)
- RPL37A (ribosomal protein L37a)
- CEP95 (centrosomal protein 95)
- H3-3B (H3.3 histone B)
- GPBP1 (GC-rich promoter binding protein 1)
- CRIM1 (cysteine rich transmembrane BMP regulator 1)
- REL (REL proto-oncogene, NF-kB subunit)
- MDM2 (MDM2 proto-oncogene)
- YY1 (YY1 transcription factor)
- WWOX (WW domain containing oxidoreductase)
- PDE4D (phosphodiesterase 4D)
- AGO3 (argonaute RISC catalytic component 3)
- SBF2 (SET binding factor 2)
- CCT5 (chaperonin containing TCP1 subunit 5)
- MUC13 (mucin 13, cell surface associated)
- UBQLN1 (ubiquilin 1)
- FMN1 (formin 1)
- TFG (trafficking from ER to golgi regulator)
- STT3B (STT3 oligosaccharyltransferase complex catalytic subunit B)
- GLCCI1 (glucocorticoid induced 1)
- DCBLD2 (discoidin, CUB and LCCL domain containing 2)
- THOC2 (THO complex subunit 2)
- MYOF (myoferlin)
- CLIP1 (CAP-Gly domain containing linker protein 1)
- WSB1 (WD repeat and SOCS box containing 1)
- HSPA8 (heat shock protein family A (Hsp70) member 8)

Decreased expression (100):
- GAPDH (glyceraldehyde-3-phosphate dehydrogenase)
- FN1 (fibronectin 1)
- MYO1E (myosin IE)
- PITPNC1 (phosphatidylinositol transfer protein cytoplasmic 1)
- SEMA3C (semaphorin 3C)
- HSP90B1 (heat shock protein 90 beta family member 1)
- ATOSA (atos homolog A)
- ERO1A (endoplasmic reticulum oxidoreductase 1 alpha)
- CEMIP (cell migration inducing hyaluronidase 1)
- GRB10 (growth factor receptor bound protein 10)
- MAP4K4 (mitogen-activated protein kinase kinase kinase kinase 4)
- STC1 (stanniocalcin 1)
- NDRG1 (N-myc downstream regulated 1)
- KRT17 (keratin 17)
- CD55 (CD55 molecule (Cromer blood group))
- POTEF (POTE ankyrin domain family member F)
- ELF3 (E74 like ETS transcription factor 3)
- ZBTB20 (zinc finger and BTB domain containing 20)
- MUC16 (mucin 16, cell surface associated)
- ERRFI1 (ERBB receptor feedback inhibitor 1)
- EGR1 (early growth response 1)
- MACF1 (microtubule actin crosslinking factor 1)
- IGFBP3 (insulin like growth factor binding protein 3)
- PARD3 (par-3 family cell polarity regulator)
- APBB2 (amyloid beta precursor protein binding family B member 2)
- BAIAP2L1 (BAR/IMD domain containing adaptor protein 2 like 1)
- VIM (vimentin)
- TXNRD1 (thioredoxin reductase 1)
- UBA6 (ubiquitin like modifier activating enzyme 6)
- ACTG1 (actin gamma 1)
- TMSB10 (thymosin beta 10)
- PTPN12 (protein tyrosine phosphatase non-receptor type 12)
- ANXA2 (annexin A2)
- AKAP13 (A-kinase anchoring protein 13)
- LAMB3 (laminin subunit beta 3)
- SLC2A1 (solute carrier family 2 member 1)
- LMO7 (LIM domain 7)
- UBC (ubiquitin C)
- ATP2C2 (ATPase secretory pathway Ca2+ transporting 2)
- EZR (ezrin)
- NCOR2 (nuclear receptor corepressor 2)
- ESYT2 (extended synaptotagmin 2)
- INHBA (inhibin subunit beta A)
- SPAG9 (sperm associated antigen 9)
- TBC1D8 (TBC1 domain family member 8)
- FLNB (filamin B)
- HERC4 (HECT and RLD domain containing E3 ubiquitin protein ligase 4)
- ADAMTS6 (ADAM metallopeptidase with thrombospondin type 1 motif 6)
- CUX1 (cut like homeobox 1)
- ARPC2 (actin related protein 2/3 complex subunit 2)
- RAI14 (retinoic acid induced 14)
- JUN (Jun proto-oncogene, AP-1 transcription factor subunit)
- ERBIN (erbb2 interacting protein)
- NBAS (NBAS subunit of NRZ tethering complex)
- OSMR (oncostatin M receptor)
- S100A10 (S100 calcium binding protein A10)
- RAB2A (RAB2A, member RAS oncogene family)
- KLHL24 (kelch like family member 24)
- F3 (coagulation factor III, tissue factor)
- LOC112694756 (uncharaterized LOC112694756)
- MGAT5 (alpha-1,6-mannosylglycoprotein 6-beta-N-acetylglucosaminyltransferase)
- ENO1 (enolase 1)
- BMAL2 (basic helix-loop-helix ARNT like 2)
- BNIP3L (BCL2 interacting protein 3 like)
- AKAP12 (A-kinase anchoring protein 12)
- KPNB1 (karyopherin subunit beta 1)
- SLMAP (sarcolemma associated protein)
- GLS2 (glutaminase 2)
- KIF13B (kinesin family member 13B)
- JUP (junction plakoglobin)
- RICTOR (RPTOR independent companion of MTOR complex 2)
- PELI1 (pellino E3 ubiquitin protein ligase 1)
- RRBP1 (ribosome binding protein 1)
- PABPC1 (poly(A) binding protein cytoplasmic 1)
- TPM4 (tropomyosin 4)
- MAP3K20 (mitogen-activated protein kinase kinase kinase 20)
- FBXW7 (F-box and WD repeat domain containing 7)
- MMAB (metabolism of cobalamin associated B)
- COL6A3 (collagen type VI alpha 3 chain)
- GNAQ (G protein subunit alpha q)
- ZMYND8 (zinc finger MYND-type containing 8)
- GPC6 (glypican 6)
- ITCH (itchy E3 ubiquitin protein ligase)
- FOXO3 (forkhead box O3)
- DGKD (diacylglycerol kinase delta)
- PSD3 (pleckstrin and Sec7 domain containing 3)
- RAB5A (RAB5A, member RAS oncogene family)
- CATSPERB (catsper channel auxiliary subunit beta)
- CFDP1 (chromatin remodeling protein CFDP1)
- PDIA3 (protein disulfide isomerase family A member 3)
- RPL19 (ribosomal protein L19)
- SCD (stearoyl-CoA desaturase)
- GNPDA1 (glucosamine-6-phosphate deaminase 1)
- ATXN1 (ataxin 1)
- SERPINE1 (serpin family E member 1)
- MBD5 (methyl-CpG binding domain protein 5)
- PRKCSH (PRKCSH beta subunit of glucosidase II)
- EXT1 (exostosin glycosyltransferase 1)
- IGF2 (insulin like growth factor 2)
- RAB1A (RAB1A, member RAS oncogene family)
